Gene list: Trypanosoma cruzi_mouse_skin (IFNgKO)_GSE13522_microbe:251
Species: Mus musculus
Database: Enrichr library Microbe Perturbations from GEO
Study: GSE13522
Set type: genes differentially expressed after infection
Resource: http://www.ncbi.nlm.nih.gov/geo/

Up-regulated or higher (290):
Apobec2, Igfbp3, Anxa5, Rpl12, Snrpb, Sdr16c6, Rpl37a, Mgst1, Fasn, Actn4, Kplce, Hacd2, Cst6, Ugt1a10, Krt14, Pkp1, Tpm4, Vcp, Capns2, H2-Eb1, Gng12, Emp1, Calm4, Scd1, Trim29,
Skp1, Eif5a, Ahcyl1, Morf4l1-ps1, Col17a1, Tmem164, Tbrg1, Rps4x, Ly6a, Egr1, Rps26, H2-Q7, Gm12481, Hmgn2-ps1, Dhcr24, Rps23, Morf4l1, Myl12a, Mgll, Cidea, Bgn, Gja1, Hmgb1, Tuba1b, Col3a1,
Gabarap, Ctnnb1, Gm5805, Cst3, Sptan1, Dusp1, RAB1, Oaz1-ps, Klf4, Crip2, Atp5f1b, Akr1c18, Dmkn, Col6a3, Anxa8, Pcbp1, Rps18, Mup10, Ctsd, Dgat2, Defb6, Rpl14-ps1, Neat1, Fbn1, Slc25a5,
Rpl15, Rpl10, Lpcat3, Eif3b, Ca3, Nckap1, Oat, Krt77, Chchd2, Gm5526, Calm2, Calr, Wasf2, Cfl1, Ppp1ca, Ero1a, Rpl18, Rplp1, Tlcd3a, Anxa3, Eef2, Ppl, GM19420, Rpl28, Eppk1,
Dsp, Clptm1l, Col1a2, Gm12508, Tgfbr3, Tmem109, Myl6, Ptgs1, Fbl, Rpl7a, Ifitm2, LOC630855, Ufc1, Serping1, Fdps, Pon1, Lgals7, S100a14, Myl9, Ly6c1, Sparc, Sqle, Ly6d, Ppia, Psmd14,
Pcolce2, Htra1, Ubb-ps, Igfbp4, Pcna, Atp5f1a, Ftl2-ps, Rps7, Pisd-ps1, Dsg1a, Cd9, Fabp5, Gapdh, Cyb5a, Fxyd3, Cd74, Crip1, Gsn, Serpinb2, H3f3b, Fn1, Echdc1, Lad1, Ifitm3, LOC100048884,
Rpl34, Gm11847, Atp5mc3, Niban2, Srsf5, Rplp0, Rps15a, Arhgdia, P4hb, Psma4, Morf4l2, Cstb, Ddx3x, Fa2h, LOC100503721, Eef1a1, Uqcrc1, Aldh3a1, Rpl7, Erdr1x, Krt15, Rpl8, Mmp2, Acsl5, Hspa1b,
Plpp3, Tnxb, Msmo1, H1f0, S100a4, Xbp1, Hmgn1, Pls3, Tecr, Mb, Col1a1, Rpl37rt, Gm19579, Cers4, GM3601, Emb, Gstm2, Elovl4, Pisd-ps3, Lypd3, Cbr3, Prpf8, Far2, Krt1, S100a16,
Xist, Hrnr, Rpl10a, Rabac1, Krt10, Tmem45a, Gpx1, H2-L, Hmgcs1, Tmem234, Nsfl1c, S100a11, Sncg, Actg1, Scara5, Sdr42e1, H2ac23, Elovl5, Nr4a1, Elovl6, Stfa3, Cyc1, Ahnak2, Gm8225, Bsg,
Oaz1, Pcolce, Ywhaz, Gm10709, Rnase4, Rps18-ps6, Fat1, Uqcr11, Rps14, Cebpa, Atp1b3, Sfi1, Mt2, Ptprf, Actb, Rps2, Rarres1, Lum, Sptssa, Rps6-ps4, Rpl31-ps17, Tcap, Sfn, Rps9, Psmd8,
Gas1, Tagln, Amd1, Flna, Lgals1, Ces4a, Hspa5, Gm6402, LOC100503055, H2-Ea, Laptm4a, Ogn, Rdh9, Cyp1a1, Psapl1, Fos, Manf, Hsd17b12, Rpl11, Idi1, Pof1b, Anxa2, Tuba1a, Hspd1, Krt5,
Elovl3, Tuft1, Rnf167, Cyp2f2, Krt79, Lgals3, Apoe, Anxa1, S100a6, Tgfbr2, Dcn, Rpl18a, Ddb1, Mup7, Eif4a1

Down-regulated or lower (310):
1110002E22Rik, 1200015M12Rik, Zfas1, Arln, Lypd5, Rtraf, A130040M12Rik, Aco2, Acta1, Actn3, Adipoq, Ak1, Akr1a1, Akr1b1, Aldoa, Alox12e, Ampd1, Atp2a1, Atp5f1e, Atp5me, Atp5mk, Atp5pb, Atp5pd, Atp5pf, AW112010,
Bag1, BB144871, BC023105, BC100530, Bnip3, Bst2, C1qa, C1qb, C1qc, C2, C4b, Calhm6, Casq1, Cav1, Ccl8, Ccng1, Cd1d1, Cd68, Cdo1, Cfd, Chchd10, Chmp4b, Chst1, Ckmt2, Clec10a,
Clk1, Cmbl, Cmya5, Cndp2, Cops9, Cox5b, Cox6a2, Cox6b1, Cox7a2, Cox8b, Coxfa4, Crct1, Cryab, Csrp3, Csta1, Ctsb, Ctss, Ctsz, Dapl1, Dbi, Ddit4l, Dhcr7, Dhrs7c, Dpt, Ech1,
Eef1a2, Eef1b2, Eno3, Fabp4, Fam25a, Fap, Fau, Fcgr3, Fhl1, Fndc9, Gbp10, Gbp2, Gbp2b, Gbp3, Gbp6, Gbp7, Gltp, Gm10268, Gm10269, Gm10335, Ccl27al, Gm16409, Gm4076, Gm6788, Gm94,
Gm9790, Gpx3, Grina, Grn, Gstp1, Gvin1, H19, H2-Q6, H2-T23, H2-T22, Hacd1, Hal, Hba-a2, Hbb-b1, Hcfc1r1, Hexa, Hp, Hrc, Hspb1, Hspb6, Ifi202b, Ifi203, Ifi205, Ifi27l2a, Ifi30,
Ifi35, Ifi44, Ifi44l, Ifi47, Ifih1, Ifit1, Ifit2, Ifit3, Ifitm6, Igtp, Iigp1, Il18, Irf1, Irf7, Irgm1, Irgm2, Isg15, Itm2a, Itm2b, Ivl, Jund, Klhl40, Klhl41, Klk8, Kprp,
Krt23, Krt6b, Krt78, Krt80, Lce1a1, Lce1a2, Lce1b, Lce1d, Lce1h, Lce1i, Lce1m, Ldb3, Ldha, Lgals3bp, LOC100044627, Lpl, Ly6e, Ly86, Lyz2, Map1lc3a, Mapkapk5, Mgp, Mknk2, Mndal, Mpeg1,
Mpz, Mt4, Mybpc2, Mybph, Myh2, Myh4, Myl1, Mylpf, Mylk4, Myom1, Myot, Myoz1, Naca, Ndufa1, Ndufa13, Ndufa2, Ndufa5, Ndufb10, Ndufb11, Ndufb7, Ndufs2, Ndufs7, Ndufv3, Neb, Nnat,
Oas1a, Oasl2, Orm1, Parp14, Parp9, Pdk4, Pdlim3, Pebp1, Pfkm, Pgam2, Pgk1, Phf11d, Phkb, Gpi1, Pirb, Pkm, Plac8, Pltp, Pmp22, Postn, Psmb10, Psmb9, Psme1, Pvalb, Pygl,
Pygm, Reep5, Retn, Retnla, Rhoq, Rnaset2b, Rnf213, Rpl17-ps10, Rpl19, Rpl22, Rpl22l1, Rpl23a, Rpl24, Rpl26, Rpl35, Rpl36, Rpl36a, Rpl36al, Rpl38, Rpl39-ps1, Rpl4, Rpl41, Rpl9, Rplp2, Rps11,
Rps12, Rps21, Rps24, Rps27l, Rps27rt, Rps28, Rps8, Rpsa, Rsad2, Rsrp1, Ryr1, Saa3, Samd9l, Samhd1, Sar1b, Sbsn, Selenop, Selenow, Serpina3g, Serpinb6a, Serpinb7, Smpx, Snrpe, Sprr1a, Sprr1b,
Sprr2h, Srl, Stat1, Sts, Susd2, Tapbp, Tceal9, Tent5a, Tgtp1, Themis2, Tkt, Tma7, Tmbim1, Tmod4, Tmsb10, Tnnc2, Tnni2, Tnnt3, Tomm6, Tpi1, Tpm1, Tpm2, Trf, Tuba4a, Tyrobp,
Uba52, Uqcrb, Uqcrfs1, Uqcrh, Usp18, Wfdc17, Wfdc21, Ybx3, Zbp1, Znfx1
